# BRD-K01436366_-666_HT29_6.0_h_10.0_um

Organism: Homo sapiens
Source: Harmonizome dataset LINCS L1000 CMAP Signatures of Differentially Expressed Genes for Small Molecules
Set type: small molecule perturbation
Association: gene-small molecule associations by differential expression of gene following small molecule perturbation
Measurement: gene expression by L1000 assay

Increased expression (68):
APOB, MTSS1, NNAT, MIR22HG, H2BC12, SLC25A4, DNAJB1, TXNIP, ADCY9, CACNA2D2, SPOCK1, H2AC25, 1060P11.3, BAG3, CSRP2, H2AC6, H2BC5, H2BC7, TUFT1, NRCAM, CDH1, CALM1, HSD17B6, CLIC3, H2BC12L,
ISG15, HMGCS1, INSIG1, STXBP1, IGFBP5, TMSB15A, DNAJB6, TUBB2A, SCGB2A2, PCK1, CDKN1A, IDI1, CIRBP, MYO1B, GAS6, ADM, CADM1, H3C10, ORM1, RYBP, ABAT, TSHR, H2AC8, FEZ1, DNAJC6,
ACKR3, TUBA1A, H1-2, GATA6, DSP, H2BC9, TIMP3, TSPAN13, LPIN1, NEBL, SDC2, FGFR3, ABHD6, JAG1, SULF1, PPP1R3C, ALDOC, IER5

Decreased expression (51):
- ABCE1 (ATP binding cassette subfamily E member 1)
- ACSL5 (acyl-CoA synthetase long chain family member 5)
- ACTN1 (actinin alpha 1)
- ALOX5 (arachidonate 5-lipoxygenase)
- B4GALT5 (beta-1,4-galactosyltransferase 5)
- BHLHE41 (basic helix-loop-helix family member e41)
- C1QBP (complement C1q binding protein)
- CA12 (carbonic anhydrase 12)
- CDH6 (cadherin 6)
- CHL1 (cell adhesion molecule L1 like)
- CXCL8 (C-X-C motif chemokine ligand 8)
- DPH2 (diphthamide biosynthesis 2)
- IGHM (immunoglobulin heavy constant mu)
- JADE2 (jade family PHD finger 2)
- KDELR3 (KDEL endoplasmic reticulum protein retention receptor 3)
- KRT7 (keratin 7)
- LAPTM4B (lysosomal protein transmembrane 4 beta)
- LGALS3BP (galectin 3 binding protein)
- LRIG1 (leucine rich repeats and immunoglobulin like domains 1)
- LTF (lactotransferrin)
- LY6E (lymphocyte antigen 6 family member E)
- MBNL2 (muscleblind like splicing regulator 2)
- MECOM (MDS1 and EVI1 complex locus)
- MRPS2 (mitochondrial ribosomal protein S2)
- MUC16 (mucin 16, cell surface associated)
- MYC (MYC proto-oncogene, bHLH transcription factor)
- NUP62 (nucleoporin 62)
- PARP2 (poly(ADP-ribose) polymerase 2)
- PFAS (phosphoribosylformylglycinamidine synthase)
- PLAT (plasminogen activator, tissue type)
- PLBD1 (phospholipase B domain containing 1)
- PLPP2 (phospholipid phosphatase 2)
- POLE2 (DNA polymerase epsilon 2, accessory subunit)
- PON2 (paraoxonase 2)
- POU2AF1 (POU class 2 homeobox associating factor 1)
- PPARG (peroxisome proliferator activated receptor gamma)
- PRR7 (proline rich 7, synaptic)
- PUF60 (poly(U) binding splicing factor 60)
- RCN1 (reticulocalbin 1)
- SPR (sepiapterin reductase)
- SRM (spermidine synthase)
- SUV39H1 (SUV39H1 histone lysine methyltransferase)
- TCERG1 (transcription elongation regulator 1)
- TIMM9 (translocase of inner mitochondrial membrane 9)
- TNFSF13 (TNF superfamily member 13)
- TRIP6 (thyroid hormone receptor interactor 6)
- TSKU (tsukushi, small leucine rich proteoglycan)
- TSPAN8 (tetraspanin 8)
- UBE2E3 (ubiquitin conjugating enzyme E2 E3)
- WFDC2 (WAP four-disulfide core domain 2)
- ZNF512B (zinc finger protein 512B)
